Gene list: CPC014 SKB 24H-a3145-10.0
Species: Homo sapiens
Database: Enrichr library LINCS L1000 Chem Pert
Set type: genes differentially expressed after treatment with a drug or compound
Resource: https://clue.io/

Up-regulated or higher (7):
APRT, C2orf72, CACTIN, DCAF11, DMAC2, LDHC, NUBP2

Down-regulated or lower (3):
ABI2, AMDHD2, NPR1
